Organism: Homo sapiens
Source: Enrichr library LINCS L1000 Chem Pert Consensus Sigs
Set type: genes differentially expressed after treatment with a drug or compound
Resource: https://maayanlab.cloud/sigcom-lincs/#/Download

Up-regulated or higher (246):
ABCC4, ACAT2, ACOX1, ACSL1, ACTA1, ACTC1, ADAM12, ADAMTS1, ADAT1, ADGRL2, ADH5, ADO, AHCYL2, AK4, AKAP12, ALDH5A1, AMD1, APBB2, APLP2, AQP3, AREG, ARHGEF12, AZGP1, BASP1, BBOX1,
BEX1, BMP2, BMPR1A, BTBD3, C1R, C1S, CA2, CA4, CACNA1A, CASP10, CAST, CBS, CCDC6, CD36, CDH1, CDS1, CHAC1, CHI3L1, CHRDL1, CITED2, CMTM6, COG7, COL1A2, CORO2A, CPM,
CRCT1, CRYAB, CRYBG1, CXADR, DES, DHRS11, DHRS2, DLG5, DMD, DNAJA3, DNAJB6, DPP4, DROSHA, DSP, EGR2, ELOVL4, ENC1, ESF1, EXOC7, FABP4, FABP7, FEN1, FHL1, FILIP1L, FLG,
FLNA, FN1, FOLR1, FSTL1, FZD5, GALNT12, GALNT7, GAP43, GINS1, GJA1, GNAQ, GPX3, GREB1, GRIA2, GSAP, GSTT1, GTPBP2, GYPC, HAPLN1, HLF, HOMER1, HOPX, HOXA10, HPGD, HSD17B6,
HSPA8, HSPB8, IARS2, ICAM3, ID1, ID4, IDE, IL13RA2, IL1RN, INAVA, IRF8, IRS2, ITIH5, JPT1, KANK1, KCND3, KDR, KLK5, KLK7, KRT16, KRT18, LAMA4, LAPTM4B, LOX, LPCAT1,
LPL, LYN, LYPD1, MAP4K4, MELK, MGLL, MINPP1, MME, MMP1, MPPED2, MREG, MRTFB, MS4A4A, MSMO1, MYOF, NANOG, NEFH, NHERF1, NLGN4X, NPIPB3, NR1H2, NR2F1, NRIP1, NRN1, NUP160,
NUP85, NXT1, ODC1, OPN3, OSBPL10, OSMR, P3H2, PAGE4, PAPSS2, PCNA, PCSK1, PDHX, PDZD2, PDZK1, PHACTR4, PI3, PIM1, PKP1, PLA2G2A, PLEKHM1, PLP1, PPARG, PPP1R13B, PPP2R3A, PPP2R5E,
PRKCB, PSMD8, PTGER3, PTGS2, PTPRG, PTPRZ1, RBM34, RBM38, RCAN2, RNF128, RNF167, RNPEP, RPRD1A, RRM1, SC5D, SCD, SEMA3C, SIDT2, SLC16A1, SLC19A2, SLC1A3, SLC38A2, SLC4A4, SLN, SMARCA4,
SNX10, SORBS1, SOWAHC, SOX11, SPARC, SPARCL1, SPINK2, SPINK5, SPON1, SPRR1B, SPRY2, STC2, STK10, STON1, STX3, TAOK3, TARBP1, TARP, TCFL5, TCTA, TENT5A, TFAP2C, TFRC, TLE4, TMCC1,
TMEM100, TNFAIP6, TNS3, TOP1, TRIM14, TRIM24, TRIM37, TRIM44, TUBA1A, TUBA3D, TUBB2A, TUBB6, TUBG1, TUFT1, VCL, VPS35, WNT5A, WT1, YWHAB, ZNF512B, ZNF652

Down-regulated or lower (249):
ASPN, CD9, LAMC2, GPATCH8, MT1F, APOD, UQCRB, NPY, APLP1, IPO13, KYNU, LAMB2, MFAP2, CRISP3, INHBA, ZNF586, IKZF1, PIK3C2B, ALDH2, PALMD, PRAME, FAM171A1, UBE2E3, CXCL8, KRT7,
PFN2, HSPA2, DIPK1A, CDKN1B, COMP, DDIT3, GBP2, PLA2G2D, BANK1, RHOB, PGF, SREBF1, KLRK1, CD2, CD8B, BMX, IFNG, MTUS1, MORC4, TAC1, PLPP2, MACROD1, S100A11, NT5E, PDLIM4,
GABRP, FBXO2, RRAGD, NELL2, SELENOF, ARL6IP5, CCR7, PROM1, LGALS4, ANPEP, GAS6, VEGFC, DEPTOR, SERPINB9, DAZAP2, CXCL3, CIB1, PEG10, GNG5, MNAT1, RAMP1, ST3GAL5, ADIRF, EFHD1, EPHB2,
STK38L, ITK, CRLF1, VCAM1, SNAP25, CIAO3, CRIP1, MYCN, ELF3, SSBP2, MAMLD1, NDUFA5, P3H1, MMP11, ENPP1, CLGN, CD8A, TMEM176B, CCL21, GDPD5, TG, TMEM176A, TKTL1, R3HCC1, LRRN3,
RPL14, GPX7, VTCN1, PHYH, OCA2, EYA2, CACNA1D, CTTN, HSD17B8, CXCL2, TXNIP, ZNF211, ETNPPL, HSPG2, CCN2, CYP1B1, RCBTB2, LTF, SIX1, XPO7, MSX1, TIMM22, FKBP11, SIX2, MT1HL1,
MICA, ISG20, KCNJ15, SORBS2, RASSF1, PIK3IP1, HYI, TBXA2R, CD96, NINJ1, SAT1, ARMCX6, MRPL13, PROCR, ARMCX3, GNLY, NUDT9, KLHL24, GZMB, RPS5, AXL, CST6, PRF1, CXCL12, MAP7,
CDC20, LHPP, CLU, SELENBP1, CFD, NOSIP, PRKCH, SLC31A2, CD4, EIF4A2, IL2RG, PDGFD, GNAS, EPHA3, CCN1, CDKN2C, P4HTM, RGS3, PLAAT3, LSM5, SUGCT, EVI2A, SGCE, MARCKSL1, TLR4,
DUSP22, RAPGEF5, CD3G, RPL39L, AKR1B10, IGSF1, EPB41L4B, PTGDS, PTPRD, PIGR, MT1E, TM4SF4, FNDC3A, CHMP6, DAD1, SNED1, DKK1, GSTA4, S100A2, PEX11A, RELB, LPAR6, CXCL1, ANKRD28, MCF2L,
NPDC1, SAP30, ANO1, POLG2, FCER1G, OXA1L, OLFML2A, ABCG1, ERG, NVL, CLK4, UCP2, FUCA1, AGR2, NME3, MAL, PDIA6, AK1, MAGEA1, MT1G, SARAF, CD3E, SPOCK1, BIK, DBP,
TMEM123, PNKP, CXCL5, GATA6, INPP4B, DLX5, MAGEA6, CYP4F3, PLAU, BGN, PENK, TXN, BPIFA1, MAB21L2, EPHX1, WDTC1, CDKN2A, LCN2, PEX2, FOS, SERPINA5, CD3D, LTBP2, NUSAP1

Set: Phthalamide
